Gene set: CPC004 PC3 6H-ym 90709-10.0
Species: Homo sapiens
Database: Enrichr library LINCS L1000 Chem Pert
Set type: genes differentially expressed after treatment with a drug or compound
Resource: https://clue.io/

Up-regulated or higher (13):
- CUL9 (cullin 9)
- VIPAS39 (VPS33B interacting protein, apical-basolateral polarity regulator, spe-39 homolog)
- CMAS (cytidine monophosphate N-acetylneuraminic acid synthetase)
- IL17RC (interleukin 17 receptor C)
- COCH (cochlin)
- FZD9 (frizzled class receptor 9)
- PPIA (peptidylprolyl isomerase A)
- MFNG (MFNG O-fucosylpeptide 3-beta-N-acetylglucosaminyltransferase)
- PPFIBP2 (PPFIB scaffold protein 2)
- NRL (neural retina leucine zipper)
- IFI44L (interferon induced protein 44 like)
- TCF20 (transcription factor 20)
- KCNJ1 (potassium inwardly rectifying channel subfamily J member 1)

Down-regulated or lower (11):
- DPYD (dihydropyrimidine dehydrogenase)
- PAFAH1B3 (platelet activating factor acetylhydrolase 1b catalytic subunit 3)
- ARPC2 (actin related protein 2/3 complex subunit 2)
- ATG9A (autophagy related 9A)
- BNC2 (basonuclin zinc finger protein 2)
- TCEA2 (transcription elongation factor A2)
- ANKRD36BP2 (ankyrin repeat domain 36B pseudogene 2)
- KIF14 (kinesin family member 14)
- DAG1 (dystroglycan 1)
- CREB3L1 (cAMP responsive element binding protein 3 like 1)
- AMDHD2 (amidohydrolase domain containing 2)
